GGCT
Homo sapiens, Harmonizome dataset CM4AI KOLF21J CRISPRi Gene Perturbation Atlas

gamma-glutamylcyclotransferase. The protein encoded by this gene catalyzes the formation of 5-oxoproline from gamma-glutamyl dipeptides, the penultimate step in glutathione catabolism, and may play a critical role in glutathione homeostasis. The encoded protein may also play a role in cell proliferation, and the expression of this gene is a potential marker for cancer. Pseudogenes of this gene are located on the long arm of chromosome 5 and the short arm of chromosomes 2 and 20. Alternatively spliced transcript variants encoding multiple isoforms have been observed for this gene. [provided by RefSeq, Dec 2010] (NCBI Entrez Gene Database, 79017)

Set type: gene perturbation
Association: gene-gene perturbation associations by differential expression of gene A following perturbation of gene B
Measurement: gene expression by RNA-seq

Increased expression (245):
SLC5A11, CDH17, ABCA8, ALG10B, NANOGNB, MAMDC2, C17orf107, TTYH1, CYP2F1, FAM120B, MLC1, GPALPP1, SLCO1B3, SCGN, KIF19, APOA1, ISLR2, ETV7, CCN3, TYRP1, DNAAF19, LMX1B, CEMP1, MAP3K7CL, RBM33-DT,
GPR52, ROBO4, PRR20G, ADGRE1, IZUMO3, ALOX15, BCAR3, FOLR1, PCDHA7, PCDHA2, ELAVL4, RAET1E, ZNF99, MAP3K4-AS1, TSSK4, TPBGL, HLF, RNF17, LOC122526780, BTN1A1, C19orf67, LOC124909439, ADAMTSL2, DRP2, C3orf22,
PCDH8, DNAJC5G, GLRA3, FTCD, CD69, TLX2, ACKR5, ZNF662, CIMIP2C, SEC23B, AZGP1, ATXN7, TKTL1, UCP3, ESX1, SEPTIN12, SIGLEC7, CLEC5A, PMIS2, SLC2A5, ABCC11, ADRB1, SYNPR, C10orf53, RTL9,
GATA6, MOV10L1, BEST3, WNT9B, PDF, PKD2L1, DNAI7, SELENOT, ALDOB, GPR33, CCN5, PNLIPRP3, VN1R1, MGAT4D, RHCG, SRGN, H2BW2, SAA1, CUL1, LHFPL7, ACP7, CKM, OR8D4, TMEM238L, ZNF593OS,
RUNDC1, PCDHB11, DMP1, CXCL16, LRIT1, CCR3, NARS2, CRACR2A, PRR18, GLYATL1B, ZAN, RNPEP, TPTE, AWAT1, IL3, NKX2-4, MUC16, GSTA2, GH1, DBX2, PDCD1, NT5DC4, TSPAN32, SLCO2B1, KRT15,
CLCA4, TRPM8, TSPYL6, IFNE, NCKAP5, MAGED4B, KCNH3, GTF2F1, CD8B, SULT1C3, SLC31A2, SIAH3, CYSLTR1, ANKS4B, PPP1R14C, ISL2, BCO1, CPA2, MAB21L1, KIF3A, ANKRD63, CPSF4L, KCNK9, CH25H, NXNL1,
CHST5, CERKL, POF1B, GPR12, MAMDC4, DLX2, HEPN1, ADAT3, NWD2, HES2, SLC35F3, MYL3, RASA4, TMC2, CCDC70, ZNF831, AVP, GOLGA8R, CFB, ACOT12, MAGED4, ATOH8, BFSP2, KRT72, ZNF480,
LMX1A, R3HDML, OR4M2, ACKR2, HMGB4, CTRB1, HMBOX1, TAS2R46, ADAM20, ASCL5, DEFB135, GHRH, SPINT4, C1orf105, RANBP17, MAGEC3, CDC50A, MPP4, GPR171, DND1, PDE1B, BCAT1, UBA6, CDK4, TJP2,
RHD, SCP2, FBXW8, EPHA5, ACBD6, GCKR, MUSTN1, GAS1, BICD1, HNRNPU, LRAT, DAP, KIF18B, CHRNE, ZNF260, POLD3, CD38, SSBP3, ZMAT4, IFI30, DLGAP2, TDRD5, ADORA2B, CSPP1, RMND1,
GTF2H2C, DCTN1, VRK2, CD2BP2, NUP62CL, MTCL1, FRMD6, GALNT1, RNF139, MTUS1, JAKMIP2, XRCC3, ATRN, CELSR2, GPM6A, EPS8, ARHGAP12, PPP1R16A, AMMECR1, EFCAB10

Decreased expression (112):
FLT3LG, CPHXL2, NR2C1, HIGD1B, TLCD2, RENBP, RBM34, GGCT, RPLP1, KCTD19, HMGN3, ZNF324, C8orf74, S100A2, MMP28, SLC22A9, NDUFB1, NDUFB3, CD36, IRX1, NTRK3, SSBP1, BRINP2, COL4A3, DNAI2,
NPAP1, MICAL2, OR52A5, CYP2A13, ISG15, TNNI1, ALS2, TRIL, C6orf58, OPRL1, CCDC13, CDCP2, ANGPTL7, LINC02798, MDFIC2, CLIC5, KCNS1, TSLP, DCTN3, P2RX3, TAFA5, CTXND1, VCPIP1, USP6NL, PLPPR4,
KCTD4, SLC51B, SERPIND1, TEX29, IFI16, OR10AG1, RTRAF, C21orf58, TTBK2, MEIOSIN, GHRL, C11orf96, PCDHA9, RFK, NDUFA7, SMIM15, SF3A2, HNRNPAB, SLC25A36, PCDHGB6, NAV1, TM2D3, PPOX, ILF3, ZNHIT3,
INSYN2B, DCLK2, RPS26, SERPINF1, TAS2R20, UQCRFS1, UBN1, CSTF2T, ATP6V1F, PAFAH1B3, NOP10, RPL28, FOXRED2, NDUFB4, CDA, GNL3L, FAABTP, OSCP1, UBE2F, SMC6, DTX3, NDUFB5, AHNAK, HYCC2, SPRY2,
OLFML1, SH3RF2, GCNT7, ALAS1, MGST1, NUDC, ST3GAL1, TRPS1, U2AF1, SNRPG, SLC24A1, YWHAB
